Set: SHANK3_KD_GDS4759_338_mouse_E16 primary cortical neuron cultures
Species: Mus musculus (genes given as human orthologs)
Database: Harmonizome dataset GEO Signatures of Differentially Expressed Genes for Gene Perturbations
Study: GDS4759
Link: http://www.ncbi.nlm.nih.gov/geo/query/acc.cgi?acc=GDS4759
Set type: gene perturbation
Association: gene-gene associations by differential expression of gene A following perturbation of gene B
Measurement: gene expression by microarray

Increased expression (248):
PSMB2, EHMT2, RABAC1, POLR3G, LMO1, CNOT4, ITM2C, CCT6A, SLC35B1, SH3BGRL3, TAGLN3, DENND2C, SLC39A6, SMIM13, PLEKHM1, ZNF524, ACAT2, TCEANC2, UQCR11, ATP5PD, ATP6V1G2, PASK, MYH2, VCP, SH3GL3,
HPRT1, TFR2, COX6B1, OBI1, RPL15, THRSP, PODXL2, SLC13A2, MCTS1, PC, TIMM8B, TAFA3, NDUFA8, ENG, RPL18A, CST3, PIP4P2, PGS1, MARK4, OAZ1, EPHA1, MRPS6, NEGR1, UBR4, ITPKA,
CBFB, UBE3B, RPL38, OSMR, AKT2, JAGN1, MIA2, ZFAND5, CRACDL, HUNK, MANF, JAK1, MON1B, CR1L, AP1M1, VIRMA, RPS26, ATP6V0C, RPS8, TMEM160, DTX3, BTAF1, SPSB1, PSMA6, HSBP1,
LRRC58, VBP1, ATAD2, ZNF451, ATP6AP1, CALY, DEPDC7, GPRIN3, SASS6, RAC3, PNO1, ELP5, IMPA1, PPP1R14C, DSTN, RPS29, FASTK, RPL8, GPX4, GK2, TMEM106C, H1-10, UQCRC1, GRM3, APBB1IP,
GABRB1, NR0B2, TEX22, FTL, IGSF21, DIAPH1, ATF5, HNRNPH3, ALDOC, TRAPPC2, MSX2, GCSH, MRPL10, ATP5F1A, PGK1, AVEN, STYXL1, PRDX5, MMP16, TBCB, CDCA8, MYLK, MBTPS2, UBAP1, ZNF526,
HACL2, OLFM1, ANKDD1B, PARL, COXFA4, TMEM167A, ZNF354B, PLA2G7, IL12B, MID1IP1, CHMP3, B3GNT1, PDZD8, SERINC1, NCKAP1, ATP5MC3, PGAM5, TMX2, AKAP1, UBOX5, GLRX, MIF4GD, SCOC, ASTN1, RPL11,
RPL18, PDXP, ZNF703, TUBB2B, TACR1, RAPH1, PLEKHG2, RPL4, RPS19, TSPAN13, CATSPERQ, AGAP1, CORO1A, TUBB2A, EIF3G, PRKAB1, GTF3A, RPL10A, RAB3A, RPS27A, TOM1L2, DMXL2, GLI1, RPL36AL, ICAM5,
TMA16, TMA7, TMEM50A, RTN1, RPS12, DAD1, API5, PCDHB4, EEF1A2, NACC1, DHRS3, RPLP0, PFKM, ACO2, PSMB6, NNAT, RPS14, CNIH2, AUNIP, MIX23, PPP1R37, UTS2R, ZDHHC2, TYW5, HARS1,
CCT5, ZFX, APOE, ISCU, NXPH4, PIEZO2, RAMAC, CEP97, TUSC3, TNS4, FCF1, MORF4L2, TNFAIP1, TMEM205, MPC1, MDM4, RSL1D1, SPRYD4, FKBP1B, BRD10, UBE2E1, CLU, PPP2R1A, PDHA1, PRICKLE2,
OSTC, YEATS4, KCNE5, TUBB, ZNF787, TCEA1, BASP1, COPZ1, GMPPA, ANKRD66, RTN3, AXL, CYP4F12, COX11, NDUFV3, NDUFA13, RCAN1, ZDHHC12, MOB3A, HIGD2A, PRMT5, YWHAH, PPIA

Decreased expression (228):
KCNH5, SCIN, ATP6V1C2, SLC25A41, CASP1, ARSJ, RAB34, ALDH4A1, P2RY6, TREH, FAH, TXK, ARL5B, XDH, HNRNPC, C5, NDUFAF2, SLAMF8, PSMA7, KRT26, TFAP2E, SKAP1, SYNGR4, ZNF217, ALOX15B,
TNFRSF13B, TMEM44, ZNF235, DNAI3, PON1, AMBP, TEKT4, AUH, KANSL3, PLAC1, XKR5, MBOAT4, MAEA, CALML5, TRPS1, CCT6B, ECSCR, RSPO4, FLNB, VEZF1, GADL1, WDHD1, CNN1, ADRB2, AGTR2,
UBQLN3, BHMT, AKR1E2, CBFA2T3, RNASE10, PHOX2A, TNFRSF18, FBXW8, TICAM1, SRPX2, ARNT, CD5, ADAMTSL4, HLA-DRA, TPSG1, SSTR5, FGG, ZNF750, PLG, EML3, CPNE9, NFE2, RAP1GDS1, TCL1A, FCMR,
SLC35D4, HOXD13, POFUT3, TNFRSF14, B3GNT6, HBZ, TMTC4, MRGPRX2, SAE1, SERPINB1, TNS1, LCA5, GPR20, GSTM1, TACSTD2, ITGAM, TXNDC9, CAPS2, HTRA4, AFAP1L2, SMIM3, MAEL, CTXN3, FJX1, HEY2,
KCNK5, YTHDF3, OCA2, CPN2, ABCC2, C1QTNF3, CENPI, CRABP2, PRR11, AADAC, TYW2, ADAM32, TMT1B, ELOVL1, SERPING1, ALAS2, TNNC2, CHD6, ACTRT2, TENT5C, CTRB2, SURF6, ARHGAP12, FDFT1, ZNF287,
FAM78B, NAT14, TDRD5, CENPN, P2RY1, AGMO, CBFA2T2, CDC45, TTC23L, FAM47E, PAN3, USP25, ANXA3, FNTB, VAMP8, PQBP1, ROBO4, SCCPDH, CELA2A, CNGA4, DPYD, RRP15, SERPINA6, POU3F4, STON2,
SSU72, PRL, AACS, LIPI, TNFSF4, NMUR2, CENPO, LTV1, CDH1, MARVELD2, CDKN2B, PLEKHG5, LIM2, SLC4A8, PPP1R14A, ALLC, KERA, RAI2, DUSP11, SLC27A4, CYP1A2, STK25, LAT2, ULBP1, GNAT1,
GLIPR2, PIWIL1, KRT20, TBC1D25, OLFML1, TRIM67, NRSN1, HPCAL4, PDE7B, GPATCH2L, SPAM1, HIPK3, DPPA5, FYB1, OLFML2A, HSPB9, ZNF821, GCHFR, UBE2I, AVPR1A, SYT17, ESRP1, TFE3, FHL5, TLR1,
BPIFC, PGC, GJA1, SLC17A3, EMILIN2, SYP, TMPRSS13, TXNDC12, MBD3L1, MRAP2, DISP3, UBE2U, TXNRD3, GSTP1, STOM, ETS2, HIPK2, SGTA, AP3M1, TBXT, FMO1, CHST15, SCN11A, IL6, MKNK1,
RAB32, MTDH, RNASE1
